Gene set: PDE11A
Species: Homo sapiens
Database: Harmonizome dataset LINCS L1000 CMAP CRISPR Knockout Consensus Signatures
Description: phosphodiesterase 11A. The 3',5'-cyclic nucleotides cAMP and cGMP function as second messengers in a wide variety of signal transduction pathways. 3',5'-cyclic nucleotide phosphodiesterases (PDEs) catalyze the hydrolysis of cAMP and cGMP to the corresponding 5'-monophosphates and provide a mechanism to downregulate cAMP and cGMP signaling. This gene encodes a member of the PDE protein superfamily. Mutations in this gene are a cause of Cushing disease and adrenocortical hyperplasia. Multiple transcript variants encoding different isoforms have been found for this gene. [provided by RefSeq, Jul 2008] (NCBI Entrez Gene Database, 50940)
Link: https://ncbi.nlm.nih.gov/gene/50940
Set type: gene perturbation
Association: gene-gene associations by differential expression of gene A following perturbation of gene B
Measurement: gene expression by L1000 assay

Increased expression (250):
MAP7, HSPB8, LGALS3BP, ADO, SFRP1, CEACAM6, COL15A1, ECM1, BMP2, MGLL, MTCL1, KRT18, MYH11, VWF, MTUS1, AKR1B10, RGS5, MMP1, MFAP5, HSPA1A, EGR1, CEACAM5, PLXNB2, IL32, SAMD4A,
DNAJA3, DES, COL14A1, AMOTL2, KANK1, MFAP4, EEF1A2, EPHA2, DYNC1H1, TACC2, MYH10, RABEP2, TFF1, ALDH1A1, FABP4, FILIP1L, IRAK1, MLXIP, PXDN, RRBP1, ETS2, ANXA3, LHFPL6, CRISP3, ELAC2,
ACADVL, GABRE, SLIT2, MACF1, IRS1, ADCY9, HSPG2, GAREM1, AGR2, STUB1, PRSS3, LRIG1, TENT5A, IRS2, GNA11, NAV2, DYNC1LI2, FHL1, SLC24A3, IGF1, STIP1, GCNT3, CDH17, CUX1, LIPG,
HBEGF, ACTN4, ZDHHC11, CHGB, PIK3C2B, CLTB, FBLN5, AP3D1, PCDH9, GAB2, SMC1A, TTC39A, ABLIM1, GATA6, FAM50A, EIF3B, DPT, JUP, PLOD3, EGR2, MVP, DPYSL3, NBPF10, SRPX, CXCL14,
FLII, TGFB3, DGKD, GPX2, SVIL, RALGDS, ABCC3, OSBPL10, NOP56, PPL, AHNAK2, DOCK9, ADGRE5, MN1, NFATC3, LPIN1, TUFT1, CRISPLD2, MMP3, LAMA2, MTA1, CAVIN1, CFD, COL16A1, SYNM,
TGFA, MSL1, GSTP1, SERPINB5, BAG3, PROCR, TRIB3, FLNA, POF1B, LGALS4, PTPRE, DUSP7, SLC12A2, ANK2, HNRNPAB, PLCB4, S100A12, MSLN, SRRT, GSN, U2AF1, PTCH1, RBCK1, NSDHL, DDAH1,
CLIP2, CDV3, SMTN, NOLC1, HMOX1, PLXNA1, PFKFB3, MPRIP, TRIM44, RET, MTMR11, CDR2L, SCRIB, SPRY2, ZMIZ1, GRK5, TFF3, KLK10, TFF2, DGAT1, BCL2L2, TSC2, LONP1, NXN, BTBD3,
SLC38A1, NACC2, ITGA6, CILP, RASA4, HYOU1, PAFAH1B1, DUSP5, PMM2, SDHAP1, SLC7A5, MX1, KEAP1, HIP1R, HNRNPU, DDR2, ANO1, LARP1, CST3, TLE4, CEMIP2, SNRNP70, BGN, SLC7A1, MUC13,
TMCC1, KLF4, GBP1, ATP2A2, TRIO, PSMD2, ALAS1, ATP10B, XIC, TNNC1, CARD10, NRCAM, MAP7D1, CPE, SIDT2, UBR4, JMJD6, SMARCC2, NOVA1, WWC1, KANK2, DCHS1, REEP1, GDI1, PKD1,
UBA1, TARS1, PLPP2, DHX30, MMP2, THBS4, MAPK8IP3, TNS1, EPB41L3, ELANE, DVL1, CCND3, MGP, EXOC7, AHCYL1, INSR, SDHA, ARHGEF18, CCL8, HSPA9, COPG1, CDIPT, MGRN1, FGFR1, AOPEP

Decreased expression (250):
LTF, TMEM14B, RPA3, HSPB1, JCHAIN, RGS10, PEX2, GSTO1, GGH, EIF1AY, GOLT1B, MLF1, STEAP1, APOBEC3G, COCH, DNAJB9, CRIPT, CP, TFPI, HMGB2, NME5, ZNF226, ADK, ECI2, EVI2A,
PPP2R3C, SKP1, POLE2, CSTA, APOC2, LSM2, LYRM4, CD59, TSPAN6, PENK, CXCL2, SLC15A2, RIDA, BPHL, SAMSN1, MAT2B, PLPPR1, AQP9, CAPZA2, COMMD8, NDUFB5, SERPINF1, CD52, DCK, P4HA1,
PECR, SRGN, SNRPG, EAPP, ARL3, PLCB1, THY1, S100A2, GPX1, FKBP1B, LEPR, RGCC, RGS1, LXN, PDCD10, PLGRKT, SAR1B, HPF1, CD48, SELENOF, DDX11, C1D, BCL2A1, SCN3A, CXCL8,
CDK1, CNIH1, RSL24D1, LSM6, NRGN, TMEM14A, CLDN8, CPB2, TXNDC9, RPS4Y1, RBX1, METTL5, APOC1, H1-2, CETN2, COPS4, VCAM1, ZNF277, C1orf54, ITGB3BP, TMEM38B, NUSAP1, HERPUD1, PSMD10, TSNAX,
DOK5, CYB5A, PITX3, EAF2, HMGN4, GUCY1B1, CGRRF1, PLEKHF2, COMMD10, MPC2, BBOX1, MRPL13, ADD3, CHMP5, SLC27A5, NSL1, TDP2, SIRT5, NDUFB6, ENPP4, COA1, PLP1, FGG, KDM5D, DLEU1,
ERGIC2, SERPINA3, PLK1, NEK7, BAG2, ORC4, MT1M, PAH, AP3S1, MOCS2, OSBPL8, HPR, FKBP11, CLDND1, CLDN10, ITGAE, MAP2K6, ST6GAL1, CD69, DPY19L4, TMEM126B, SKIC8, BTG3, BET1, MAD2L1,
DRC9, DCXR, POT1, RNASE6, MSMO1, RNF5, MT1F, LYPLA1, SUMO1, SDHAF3, CRYL1, GMFG, NXT2, ADRA2A, GATM, PCK1, ACOT13, CNIH4, MPHOSPH6, GALNT1, DNAJC15, SSR1, GNG10, ARHGAP15, UAP1,
LITAF, MME, HNMT, CYP1B1, MAL, RLIG1, IFT25, CHI3L2, SLC38A6, SERPINB9, ANG, PPA2, EYA2, SCRG1, TP53TG1, TMEM50B, POLB, SLC14A1, CCDC59, ATF1, NUDT6, LAGE3, BCL11A, PLPPR4, RBM3,
FAM162A, SNHG32, MREG, GTF2A2, TBC1D15, SELL, CFHR4, CNN3, CMC2, TMEM168, FBXO3, ARPC5, NDUFB3, CDO1, KNG1, SGMS1, TMEM231, GTF2H5, SUMO3, CD58, PAK1IP1, DCUN1D4, HPRT1, EFHC2, ANO3,
PSMA6, RWDD1, GPR88, BHMT, ARL6IP1, PIN1, PRDX3, ADH5, CTBS, SPA17, ASNSD1, CEL, ATG5, IL7, SGCB, CHI3L1, SH3BGR, MRPL35, MT1E, UCHL1, KRCC1, F3, GPR183, LMBRD1, SELENOT
